Gene list: BRD-K82823804_-666_HEPG2_6.0_h_10.0_um
Species: Homo sapiens
Database: Harmonizome dataset LINCS L1000 CMAP Signatures of Differentially Expressed Genes for Small Molecules
Set type: small molecule perturbation
Association: gene-small molecule associations by differential expression of gene following small molecule perturbation
Measurement: gene expression by L1000 assay

Increased expression (85):
- 1060P11.3
- ABCG1 (ATP binding cassette subfamily G member 1)
- ADGRE5 (adhesion G protein-coupled receptor E5)
- ADM (adrenomedullin)
- ANPEP (alanyl aminopeptidase, membrane)
- ANXA3 (annexin A3)
- APOBEC3B (apolipoprotein B mRNA editing enzyme catalytic subunit 3B)
- ARHGEF2 (Rho/Rac guanine nucleotide exchange factor 2)
- ASNS (asparagine synthetase (glutamine-hydrolyzing))
- ATF3 (activating transcription factor 3)
- BACE2 (beta-secretase 2)
- BCL10 (BCL10 immune signaling adaptor)
- BMP2 (bone morphogenetic protein 2)
- BTG1 (BTG anti-proliferation factor 1)
- C5AR1 (complement C5a receptor 1)
- CA12 (carbonic anhydrase 12)
- CCN1 (cellular communication network factor 1)
- CCNG2 (cyclin G2)
- CD9 (CD9 molecule)
- CDKN1A (cyclin dependent kinase inhibitor 1A)
- CHIC2 (cysteine rich hydrophobic domain 2)
- CLEC2B (C-type lectin domain family 2 member B)
- CPB1 (carboxypeptidase B1)
- CSTA (cystatin A)
- CTSL (cathepsin L)
- CXCL8 (C-X-C motif chemokine ligand 8)
- CYP1B1 (cytochrome P450 family 1 subfamily B member 1)
- DDIT3 (DNA damage inducible transcript 3)
- DDIT4 (DNA damage inducible transcript 4)
- DEPP1 (DEPP autophagy regulator 1)
- DUSP5 (dual specificity phosphatase 5)
- EGFR (epidermal growth factor receptor)
- EGR1 (early growth response 1)
- EOLA2 (endothelium and lymphocyte associated ASCH domain 2)
- GADD45A (growth arrest and DNA damage inducible alpha)
- GADD45B (growth arrest and DNA damage inducible beta)
- GSDME (gasdermin E)
- H2AC6 (H2A clustered histone 6)
- HCAR3 (hydroxycarboxylic acid receptor 3)
- HES1 (hes family bHLH transcription factor 1)
- HMOX1 (heme oxygenase 1)
- ICAM1 (intercellular adhesion molecule 1)
- IFI16 (interferon gamma inducible protein 16)
- IFI27 (interferon alpha inducible protein 27)
- IFI6 (interferon alpha inducible protein 6)
- INPP1 (inositol polyphosphate-1-phosphatase)
- KLK11 (kallikrein related peptidase 11)
- KRT14 (keratin 14)
- LOX (lysyl oxidase)
- LRP10 (LDL receptor related protein 10)
- LY96 (lymphocyte antigen 96)
- MAFF (MAF bZIP transcription factor F)
- MGLL (monoglyceride lipase)
- MTHFD2 (methylenetetrahydrofolate dehydrogenase (NADP+ dependent) 2, methenyltetrahydrofolate cyclohydrolase)
- NIBAN1 (niban apoptosis regulator 1)
- NQO1 (NAD(P)H quinone dehydrogenase 1)
- P4HTM (prolyl 4-hydroxylase, transmembrane)
- PDLIM4 (PDZ and LIM domain 4)
- PLOD2 (procollagen-lysine,2-oxoglutarate 5-dioxygenase 2)
- RAB31 (RAB31, member RAS oncogene family)
- RBPMS (RNA binding protein, mRNA processing factor)
- RELB (RELB proto-oncogene, NF-kB subunit)
- RND3 (Rho family GTPase 3)
- RPS6KA2 (ribosomal protein S6 kinase A2)
- RSU1 (Ras suppressor protein 1)
- RTN2 (reticulon 2)
- SERPINE1 (serpin family E member 1)
- SGK1 (serum/glucocorticoid regulated kinase 1)
- SLC6A8 (solute carrier family 6 member 8)
- SLC7A1 (solute carrier family 7 member 1)
- SLC7A11 (solute carrier family 7 member 11)
- SULT1C2 (sulfotransferase family 1C member 2)
- TANK (TRAF family member associated NFKB activator)
- TFF3 (trefoil factor 3)
- TGFA (transforming growth factor alpha)
- TIGAR (TP53 induced glycolysis regulatory phosphatase)
- TMSB15A (thymosin beta 15A)
- TRIB3 (tribbles pseudokinase 3)
- TRIM22 (tripartite motif containing 22)
- TSPO (translocator protein)
- TUBB6 (tubulin beta 6 class V)
- TXNIP (thioredoxin interacting protein)
- TXNRD1 (thioredoxin reductase 1)
- UPP1 (uridine phosphorylase 1)
- WSB1 (WD repeat and SOCS box containing 1)

Decreased expression (50):
- ADGRG2 (adhesion G protein-coupled receptor G2)
- AGT (angiotensinogen)
- AKR1C1 (aldo-keto reductase family 1 member C1)
- AKR1C2 (aldo-keto reductase family 1 member C2)
- AUTS2 (activator of transcription and developmental regulator AUTS2)
- BAMBI (BMP and activin membrane bound inhibitor)
- BEX1 (brain expressed X-linked 1)
- C6orf62 (chromosome 6 open reading frame 62)
- CAST (calpastatin)
- CDC25A (cell division cycle 25A)
- CEBPA (CCAAT enhancer binding protein alpha)
- CLIC4 (CLIC family member 4)
- CLTC (clathrin heavy chain)
- COX11 (cytochrome c oxidase copper chaperone COX11)
- CXCL12 (C-X-C motif chemokine ligand 12)
- DCN (decorin)
- FABP7 (fatty acid binding protein 7)
- GATM (glycine amidinotransferase)
- GINS1 (GINS complex subunit 1)
- GNAS (GNAS complex locus)
- IFRD2 (interferon related developmental regulator 2)
- IGHD (immunoglobulin heavy constant delta)
- IGHM (immunoglobulin heavy constant mu)
- IGLL3P (immunoglobulin lambda like polypeptide 3, pseudogene)
- KRT19 (keratin 19)
- KRT8 (keratin 8)
- MAGEA3 (MAGE family member A3)
- MAGEA6 (MAGE family member A6)
- MAP7 (microtubule associated protein 7)
- MAT2A (methionine adenosyltransferase 2A)
- MEF2C (myocyte enhancer factor 2C)
- MXRA7 (matrix remodeling associated 7)
- NEBL (nebulette)
- PEG3 (paternally expressed 3)
- PIK3R1 (phosphoinositide-3-kinase regulatory subunit 1)
- PON3 (paraoxonase 3)
- POSTN (periostin)
- POU2AF1 (POU class 2 homeobox associating factor 1)
- PRMT1 (protein arginine methyltransferase 1)
- PROM1 (prominin 1)
- RHOBTB3 (Rho related BTB domain containing 3)
- S100A8 (S100 calcium binding protein A8)
- SEMA3C (semaphorin 3C)
- SOBP (sine oculis binding protein homolog)
- SORL1 (sortilin related receptor 1)
- SRSF1 (serine and arginine rich splicing factor 1)
- SRSF7 (serine and arginine rich splicing factor 7)
- TSPYL5 (TSPY like 5)
- TUBB (tubulin beta class I)
- VCAN (versican)
